valdecoxib
Homo sapiens, DSigDB

Evidence: expression signature from Connectivity Map microarrays

Up in MCF7 cells (1):
PIP5K1A
